Organism: Homo sapiens
Source: Enrichr library LINCS L1000 Chem Pert
Set type: genes differentially expressed after treatment with a drug or compound
Resource: https://clue.io/

Up-regulated or higher (87):
- PMM2 (phosphomannomutase 2)
- ATF1 (activating transcription factor 1)
- KCNMA1 (potassium calcium-activated channel subfamily M alpha 1)
- SMC1A (structural maintenance of chromosomes 1A)
- CCL25 (C-C motif chemokine ligand 25)
- DICER1 (dicer 1, ribonuclease III)
- KCNJ12 (potassium inwardly rectifying channel subfamily J member 12)
- HFE (homeostatic iron regulator)
- PTPN6 (protein tyrosine phosphatase non-receptor type 6)
- CACNA1G (calcium voltage-gated channel subunit alpha1 G)
- EMILIN1 (elastin microfibril interfacer 1)
- ANKRD12 (ankyrin repeat domain 12)
- AKAP13 (A-kinase anchoring protein 13)
- TMCO1 (transmembrane and coiled-coil domains 1)
- NR0B1 (nuclear receptor subfamily 0 group B member 1)
- C10orf95 (chromosome 10 open reading frame 95)
- CCND2 (cyclin D2)
- CBLL1 (Cbl proto-oncogene like 1)
- KRT4 (keratin 4)
- DHDDS (dehydrodolichyl diphosphate synthase subunit)
- TBC1D1 (TBC1 domain family member 1)
- ADRA1A (adrenoceptor alpha 1A)
- CD81 (CD81 molecule)
- ERLIN1 (ER lipid raft associated 1)
- EEF1E1 (eukaryotic translation elongation factor 1 epsilon 1)
- GBE1 (1,4-alpha-glucan branching enzyme 1)
- TAF1A (TATA-box binding protein associated factor, RNA polymerase I subunit A)
- COLQ (collagen like tail subunit of asymmetric acetylcholinesterase)
- CDC5L (cell division cycle 5 like)
- IL27RA (interleukin 27 receptor subunit alpha)
- PCCB (propionyl-CoA carboxylase subunit beta)
- PATJ (PATJ crumbs cell polarity complex component)
- CCHCR1 (coiled-coil alpha-helical rod protein 1)
- CDHR1 (cadherin related family member 1)
- PPCDC (phosphopantothenoylcysteine decarboxylase)
- XK (X-linked Kx blood group antigen, Kell and VPS13A binding protein)
- BCAT2 (branched chain amino acid transaminase 2)
- HUS1 (HUS1 checkpoint clamp component)
- ITIH4 (inter-alpha-trypsin inhibitor heavy chain 4)
- ZNF148 (zinc finger protein 148)
- BEX4 (brain expressed X-linked 4)
- ATN1 (atrophin 1)
- BTNL2 (butyrophilin like 2)
- ZNF250 (zinc finger protein 250)
- EI24 (EI24 autophagy associated transmembrane protein)
- ITGA2B (integrin subunit alpha 2b)
- FAM149B1 (family with sequence similarity 149 member B1)
- PRDX3 (peroxiredoxin 3)
- BTF3P11 (basic transcription factor 3 pseudogene 11)
- APOE (apolipoprotein E)
- ODR4 (odr-4 GPCR localization factor homolog)
- UBR7 (ubiquitin protein ligase E3 component n-recognin 7)
- MRM1 (mitochondrial rRNA methyltransferase 1)
- HDGFL3 (HDGF like 3)
- PDE6G (phosphodiesterase 6G)
- MAIP1 (matrix AAA peptidase interacting protein 1)
- BNC2 (basonuclin zinc finger protein 2)
- CCL17 (C-C motif chemokine ligand 17)
- ABR (ABR activator of RhoGEF and GTPase)
- CACNA1I (calcium voltage-gated channel subunit alpha1 I)
- SYNGR3 (synaptogyrin 3)
- IL16 (interleukin 16)
- TCF21 (transcription factor 21)
- ZWINT (ZW10 interacting kinetochore protein)
- PTK2B (protein tyrosine kinase 2 beta)
- SLC27A3 (solute carrier family 27 member 3)
- DTL (denticleless E3 ubiquitin protein ligase adapter)
- INF2 (inverted formin 2)
- FSD1 (fibronectin type III and SPRY domain containing 1)
- RAD50 (RAD50 double strand break repair protein)
- AK2 (adenylate kinase 2)
- CAPRIN1 (cell cycle associated protein 1)
- APEH (acylaminoacyl-peptide hydrolase)
- DLEC1 (DLEC1 cilia and flagella associated protein)
- BIN3 (bridging integrator 3)
- DDX31 (DEAD-box helicase 31)
- KAT8 (lysine acetyltransferase 8)
- ING1 (inhibitor of growth family member 1)
- P4HA2 (prolyl 4-hydroxylase subunit alpha 2)
- IFI44L (interferon induced protein 44 like)
- EP300 (EP300 lysine acetyltransferase)
- AASS (aminoadipate-semialdehyde synthase)
- CLTB (clathrin light chain B)
- CNOT8 (CCR4-NOT transcription complex subunit 8)
- NR0B2 (nuclear receptor subfamily 0 group B member 2)
- GNG5 (G protein subunit gamma 5)
- COLEC12 (collectin subfamily member 12)

Down-regulated or lower (42):
STAT5B, ARHGAP11A, ANO10, CLPP, CD320, RPL18, ATP6V1D, ADGRB1, CHRNA4, DAXX, EGFR, ACYP2, DYNLL1, BAZ1B, CALM1, RGS5, SLC35F2, ATP6V0E1, TP53BP2, EAPP, CD47, CEACAM5, NFKBIE, PIGB, CANX,
CLCA2, ASB1, HCN2, NTRK2, BAHD1, BIRC3, BOP1, CCL5, ASPH, DUSP7, BCLAF1, ABCG1, GATA3, ARHGAP6, NOTCH1, RMC1, CIAO3

Gene list: CPC008 A375 24H-ncgc00182380-01-10.0
